Organism: Homo sapiens
Source: Harmonizome dataset Tahoe Therapeutics Tahoe 100M Perturbation Atlas
Set type: drug perturbation
Association: gene-drug perturbation associations by differential expression of gene following drug perturbation
Measurement: gene expression by RNA-seq

Increased expression (100):
MT2A, CXCL8, IGFBP3, PABPC1, GAPDH, CALR, STC1, APP, ARRDC3, WWTR1, ITGA2, TMSB10, EIF1, RPS8, KMT2E, RPL17-C18orf32, VEGFA, LDHA, CTNNB1, HSP90AB1, RPS4X, RPS6, RPL5, YBX1, IGFBP7,
CLIC4, HMGA2, TMEM158, RACK1, RPL12, JMJD1C, MT1X, RPS2, MAP4K4, TIMP1, RPL36, RPL23, CD44, RPL8, S100A9, SDF4, HSPA8, LAMB1, SVIL, ANKRD28, EIF2AK2, EIF4A1, YWHAE, YWHAG, LGALS1,
IFI44, PRRC2C, TM4SF1, PCBP2, ZBTB38, NFE2L1, EIF3H, TOP2A, TUBB, NPM1, RBM25, STAT1, ZC3HAV1, SIK3, ICAM1, NFATC2, FAM107B, MLF1, ANTXR2, ATL1, EEF2, SFTPA2, PLAUR, RPL7, RPL7A,
CSPP1, MATR3, EEF1A1, RPL18, ACTN1, DUSP6, NACA, DSTN, RPS12, RPL35, NUP153, MED15, SRPK2, RFX3, LUC7L2, CXCL3, GBP4, WNT5A, ECE1, HAS2, NRP1, VIM, PITPNB, LUZP1, PARP9

Decreased expression (100):
FN1 TIMP3 COL1A1 HSPA5 PSD3 GBE1 HSP90B1 TRIO CDH13 FNDC3B KCNMA1 LOX TGFBI FBN1 COL5A1 COL1A2 NDRG1 ADAMTS6 ZBTB20 UBR5 LOXL2 TPM4 COL6A3 F3 SEMA5A
PRELID2 DST CALD1 ATXN1 SEC61A1 RBMS3 CADM1 DLG1 IER3 LPP ACTG1 LTBP1 MAGI2 AHNAK CAVIN1 JARID2 DPYD ABI3BP AFF4 ZFPM2 SUPT3H SEC24D EXT1 GFPT1 PFKFB4
PGK1 BNIP3L CA12 LMAN1 SLC5A3 BBX CNTN5 AGAP1 CD109 MTDH STC2 ITPR2 LRRFIP1 COL6A1 TENM3 CANX GOLGA4 VCAN OXR1 TTC3 ROBO1 PDE10A PLOD2 FGFR1 CMIP
DOCK5 P4HA2 GJA1 HYOU1 IL6ST COPB1 PDIA5 COL6A2 IARS1 EGR1 ASAP1 ARHGAP35 SQSTM1 ADAM12 UBE2E2 SYNJ2 MACF1 SPDYA RUNX1 TRPS1 FBXO32 TMSB4X COL8A1 PDIA3 YEATS2

Gene set: Capmatinib_HS-578T
Capmatinib perturbation in HS-578T cell line (Tahoe Therapeutics)
